Gene set: ERK5-IN-2_A498
Species: Homo sapiens
Database: Harmonizome dataset Tahoe Therapeutics Tahoe 100M Perturbation Atlas
Description: ERK5-IN-2 perturbation in A498 cell line (Tahoe Therapeutics)
Set type: drug perturbation
Association: gene-drug perturbation associations by differential expression of gene following drug perturbation
Measurement: gene expression by RNA-seq

Increased expression (100):
IGFBP3, FTH1, VIM, KCNMA1, HSPA5, EEF2, EXT1, GPC6, FRMD4A, ANXA2, NDRG1, TRIO, RNF213, HSP90B1, SOD2, TMSB10, NFATC2, ARIH1, SCD, RABGEF1, SERPINE1, FLNA, CALR, CREB5, CRY1,
ABTB2, CTBP2, IQGAP1, FAT1, CTSD, FAM107B, ITGA3, PPP1R15A, LDHA, HM13, PALM2AKAP2, CA12, ZSWIM6, COL4A2, PLEC, MLF1, RND3, ABL2, ABTB3, GOLGB1, FOSB, ICAM1, APP, ESYT2, TPT1,
RPL23, RRP12, RAB7A, RB1CC1, FAM13A, RAB2A, MYO1E, HDLBP, EIF3H, IARS1, SP100, ATF3, EGFR, RPS4X, LHFPL2, KIRREL3, HSP90AB1, ELL2, SPTBN1, CADM1, FLNC, PLOD2, ZEB2, GBE1, CP,
KPNB1, NAV2, TNFRSF10B, SIK3, SEC31A, PALLD, ADAM9, HLA-B, CAVIN1, CXCL8, AGAP1, HLA-E, TANC2, ALCAM, EIF4H, GNAI3, MYOF, GPR176, ARF1, EIF2AK3, OSMR, TMED9, CMIP, RAB1A, NDEL1

Decreased expression (100):
- NAMPT (nicotinamide phosphoribosyltransferase)
- POTEF (POTE ankyrin domain family member F)
- RPS2 (ribosomal protein S2)
- TXNRD1 (thioredoxin reductase 1)
- NRIP1 (nuclear receptor interacting protein 1)
- TOP2A (DNA topoisomerase II alpha)
- NRP2 (neuropilin 2)
- CENPF (centromere protein F)
- CSF1 (colony stimulating factor 1)
- HNRNPA2B1 (heterogeneous nuclear ribonucleoprotein A2/B1)
- UGCG (UDP-glucose ceramide glucosyltransferase)
- MSN (moesin)
- CCL2 (C-C motif chemokine ligand 2)
- RPS6 (ribosomal protein S6)
- SP3 (Sp3 transcription factor)
- PTBP3 (polypyrimidine tract binding protein 3)
- NUCKS1 (nuclear casein kinase and cyclin dependent kinase substrate 1)
- ZFP36L1 (ZFP36 like 1 zinc finger CCCH-type)
- NLGN1 (neuroligin 1)
- XPO1 (exportin 1)
- AP2B1 (adaptor related protein complex 2 subunit beta 1)
- RAI14 (retinoic acid induced 14)
- KMT2E (lysine methyltransferase 2E (inactive))
- PRPF40A (pre-mRNA processing factor 40A)
- TUSC3 (tumor suppressor candidate 3)
- ANLN (anillin, actin binding protein)
- NPM1 (nucleophosmin 1)
- RBMS1 (RNA binding motif single stranded interacting protein 1)
- B2M (beta-2-microglobulin)
- SPARC (secreted protein acidic and cysteine rich)
- UBE2G1 (ubiquitin conjugating enzyme E2 G1)
- ASPM (assembly factor for spindle microtubules)
- CKAP5 (cytoskeleton associated protein 5)
- PBX1 (PBX homeobox 1)
- CCT6A (chaperonin containing TCP1 subunit 6A)
- RNASE1 (ribonuclease A family member 1, pancreatic)
- TPX2 (TPX2 microtubule nucleation factor)
- VCAN (versican)
- ASPH (aspartate beta-hydroxylase)
- WASL (WASP like actin nucleation promoting factor)
- SET (SET nuclear proto-oncogene)
- SETD5 (SET domain containing 5)
- GPAT3 (glycerol-3-phosphate acyltransferase 3)
- MKI67 (marker of proliferation Ki-67)
- EDEM3 (ER degradation enhancing alpha-mannosidase like protein 3)
- H3-3B (H3.3 histone B)
- PABPC1 (poly(A) binding protein cytoplasmic 1)
- GOLT1B (golgi transport 1B)
- SAA2-SAA4 (SAA2-SAA4 readthrough)
- UBR5 (ubiquitin protein ligase E3 component n-recognin 5)
- LUC7L2 (LUC7 like 2, pre-mRNA splicing factor)
- CNBP (CCHC-type zinc finger nucleic acid binding protein)
- R3HDM1 (R3H domain containing 1)
- SSH2 (slingshot protein phosphatase 2)
- PTMA (prothymosin alpha)
- AKR1B1 (aldo-keto reductase family 1 member B)
- HSPE1 (heat shock protein family E (Hsp10) member 1)
- LYPLA1 (lysophospholipase 1)
- RNF145 (ring finger protein 145)
- CKAP2 (cytoskeleton associated protein 2)
- TFPI (tissue factor pathway inhibitor)
- SRPK2 (SRSF protein kinase 2)
- UBE2K (ubiquitin conjugating enzyme E2 K)
- CREB3L2 (cAMP responsive element binding protein 3 like 2)
- G0S2 (G0/G1 switch 2)
- NR3C1 (nuclear receptor subfamily 3 group C member 1)
- SAA2 (serum amyloid A2)
- CDCP1 (CUB domain containing protein 1)
- KTN1 (kinectin 1)
- TPR (translocated promoter region, nuclear basket protein)
- CHD1 (chromodomain helicase DNA binding protein 1)
- PFN1 (profilin 1)
- ACTR2 (actin related protein 2)
- NMD3 (NMD3 ribosome export adaptor)
- ATXN10 (ataxin 10)
- SRSF11 (serine and arginine rich splicing factor 11)
- LITAF (lipopolysaccharide induced TNF factor)
- LOXL2 (lysyl oxidase like 2)
- ZNF706 (zinc finger protein 706)
- BIRC2 (baculoviral IAP repeat containing 2)
- NFIB (nuclear factor I B)
- ZFC3H1 (zinc finger C3H1-type containing)
- CAPZA1 (capping actin protein of muscle Z-line subunit alpha 1)
- GCLM (glutamate-cysteine ligase modifier subunit)
- IBTK (inhibitor of Bruton tyrosine kinase)
- CLTC (clathrin heavy chain)
- NFE2L2 (NFE2 like bZIP transcription factor 2)
- SHCBP1 (SHC binding and spindle associated 1)
- CXCL2 (C-X-C motif chemokine ligand 2)
- CENPE (centromere protein E)
- CHCHD2 (coiled-coil-helix-coiled-coil-helix domain containing 2)
- RBM39 (RNA binding motif protein 39)
- ZBTB41 (zinc finger and BTB domain containing 41)
- IL6ST (interleukin 6 cytokine family signal transducer)
- ELF3 (E74 like ETS transcription factor 3)
- UBQLN1 (ubiquilin 1)
- ANP32B (acidic nuclear phosphoprotein 32 family member B)
- ARL6IP1 (ARL6 interacting reticulophagy regulator 1)
- PTPN1 (protein tyrosine phosphatase non-receptor type 1)
- QKI (QKI, KH domain containing RNA binding)
